# Venlafaxine-1481 uM in DMSO-Rat-Primary rat hepatocytes-1d

Organism: Rattus norvegicus
Source: Enrichr library DrugMatrix
Set type: genes differentially expressed in rat or human cells and tissues after a compound
Resource: https://ntp.niehs.nih.gov/drugmatrix/

Up-regulated or higher (284):
Acsl4, Acta2, Acy1, Adm, Adprs, Akr1b15, Alb, Anapc11, Ap1ar, Ap2m1, Arih1, Arl8a, Arl8b, Armcx3, Atad3a, Atf3, Atg101, Atp6ap2, Atp6v0b, Atp6v1a, Atp6v1c1, Atp6v1f, Bri3, Btbd10, Btg2,
Btg3, Bzw1, Cad, Carhsp1, Casp4, Casp7, Ccdc86, Ccl2, Ccng1, Cd44, Cd63, Cdipt, Cdkn1a, Cdv3l1, Cept1, Cfl1, Chchd4, Chmp5, Cib1, Cisd1, Cisd3, Cks2, Clta, Cnih4, Cnppd1,
Commd6, Commd8, Cox17, Cox5a, Creld2, Cstb, Ctsl, Cxcl1, Cyp2e1, Dclre1a, Ddx27, Degs1, Dennd5a, Dgat2, Dio3, Dnajb9, Dnajc3, Dnase2b, Dnttip2, Dohh, Dot1l, Dsp, Dynll2, Eef1b2, Eif2s1,
Eif3g, Eif4ebp1, Eif5, Eif5b-ps1, Emc3, Enc1, Esam, Etf1, Ets2, Fam98a, Fbl, Fem1b, Fkbp1a, Fmnl3, Fmo5, Fnbp4, Fosl1, Fth1, Gadd45a, Gar1, Gars1, Gem, Get4, Glmp, Glod5,
Golga4, Gpnmb, Grn, Gspt1, Gsta2, Gstp1, Gtpbp2, Haus8, Hectd1, Herpud1, Hmox1, Hnrnpf, Hspa5, Hspb8, Ifrd1, Ifrd2, Impact, Ipo7, Isg20l1, Itgb1bp1, Itpa, Jtb, Junb, Klc1, Klf4,
Klf6, Kmt5a, Lamtor1, Lamtor3, Lgals3, Lmbrd1, LOC100912041, LOC103690178, Lsm14a, Lsm5, Lyar, Maml3, Manf, Mapk6, Mat2b, Mgat4b, Mgmt, Mrps18b, Mrto4, Msmo1, Mthfd2, Ndrg1, Nifk, Ninj1, Nme2,
Nop58, Npc2, Npm1, Nr0b2, Nsa2, Ntmt1, Nupr1, Odc1, Oser1, Osgin1, P2ry2, Pacc1, Pdcd2, Pdcd6, Pdia3, Pdrg1, Pelo, Pfdn2, Pgam1, Phlda3, Pitrm1, Plat, Plekhb2, Plk2, Pmm2,
Pnpla2, Pole4, Polr2i, Ppa1, Ppp1r15a, Ppp2r1b, Ppp3r1, Psma2, Psma5, Psma6, Psmd4, Psmd6, Pum2, Pvr, Rab11fip5, Rab21, Rab5a, Rab5if, Rab6a, Ran, Rassf1, Rbis, Rbm8a, RGD1563521, RGD1565157,
Rheb, Rhog, Rnasek, Rnh1, Rnps1, Rpl10, Rpl10a, Rpl12, Rpl29, Rpl6, Rps10, Rps11, Rps17, Rps19, Rps3a, Rps6, Rraga, Rsad2, Runx1, S100a10, Sars1, Sc5d, Sdcbp, Sdf2l1, Secisbp2l,
Serp1, Sft2d1, Skap2, Slc35f5, Slc38a2, Slc3a2, Slc48a1, Snrpb, Sod2, Son, Spcs3, Spns1, Srxn1, Ssx2ip, Stbd1, Stk10, Stmn1, Taldo1, Tap1, Tardbp, Tars1, Tecpr1, Timcc, Timm10, Timm8a1,
Tmed10, Tmem11, Tmem256, Tnfrsf12a, Tob2, Tollip, Tpm4, Tprg1l, Tpt1, Trir, Trnt1, Tuba1b, Txndc12, Txnl4b, Uap1l1, Ube2b, Ube2f, Ube2z, Ubqln1, Utp3, Vdac2, Vps29, Wars1, Wbp2, Wdr12,
Yae1, Yars1, Ybx1, Ybx3, Yrdc, Zfp142, Zfp36l2, Zranb2, Zwint

Down-regulated or lower (316):
Rhoc, C3, Nme3, Nsdhl, Baat, Hmgn1, Atp5mc3, Ugt2b15, Msrb1, Itm2c, Myh9, Psmb10, Acta1, Tmem176a, Alad, Pon1, Ptgr1, Apcs, Ttyh3, Cth, Acad8, Ctnnal1, Tacr1, Selenop, Ilk,
Naxe, Khk, Ndufb11, Col18a1, Mcee, Itih4, Epcam, Atp5mc1, Hprt1, Hnrnpa1, Fabp7, Myadm, Sorbs1, Yipf1, Rab38, UGT1A6, Auh, Trap1, Csrp1, Orm1, Tsen34, Selenow, Acaa2, Ugp2, Arf4,
Cxcl9, Pyroxd2, LOC100910973, Immt, Gypc, Proc, Clu, Abcb6, Slc22a18, Ebpl, Acaa1b, F5, Psme4, Lyplal1, Psme2, Mif, Dstn, Plg, Mgst1, Pbld1, Hsbp1, Slc39a4, Pkp2, Tspan3, Serpina10,
Sert1, Acadl, Ndufb5, Ctsc, Urod, Pgk1, Gpx2, S100a16, Rnf5, Hmgn3, Dynll1, Cnp, Vmp1, Fetub, Pccb, Tes, Mrps35, Ppp1r14a, Mtarc2, Ndufb8, Gusb, Cyp2c22, Psme1, Mal2, Apoa2,
Rps8, Sptbn1, Ibsp, Cyp1a2, Btbd2, Ldhal1, Tgm2, Tnip1, LOC100125365, Lsr, Bsg, Srsf11, Ugdh, C9, Prdx2, Pabir1, Ephx1, Pigr, Esd, Irf7, Akr1c14, Serpina3n, Pnp, Pdlim1, Pgap6,
Rab17, Sorbs2, Itih3, Shfl, Pecr, Slc25a3, Serping1, Lamtor2, Decr1, Sult1a1, Cavin3, Ostf1, Plcg1, Maob, Nedd4, Gbe1, Arl6ip5, Ppfibp1, Gamt, Hadh, Mrfap1, Reep6, Dnpep, Prelid1, Egln1,
Cpne3, Ldhd, Ldha, Gnb1, Tm4sf4, Hspa8, Cdh1, Mpc1, Tagln, Mgat1, Hnrnpk, Glul, Nipsnap3a, Ehd1, Lcat, Cideb, Prdx1, Bkgd, Babam2, Plbd2, C2, Sqor, Akr1a1, Gclc, Ube2l6,
Rps20, Pon2, LOC685548, Atp5f1a, Manba, Marcksl1, Rnase4, Bex3, Sdhb, Cbr4, Churc1, Gstt3, Apoe, Anapc5, Atp5f1c, Cav1, Wfdc2, Tagln2, Cyb5a, Stap2, Rnf10, Ca3, Mterf4, Pah, Flna,
Use1, Gda, Mpnd, Lcn2, Ak3, Nnt, Dram2, Dab2ip, Abcb11, Selenbp1, Hp, Glyatl2, Nipsnap1, Iftap, Rexo2, Slc40a1, Rnf128, Sh3bgr, Tram1, Acadvl, Hao2, Nt5e, C4bpb, Hsd17b6, Slc4a4,
Pgrmc1, Bckdhb, LOC120101643, Adtrp, Mxd4, Selenof, Pfdn1, Stard10, Cxxc5, Dpp4, Sod1, Sdf4, Cdo1, Lrpap1, Tmem223, Serpinb9, Lurap1l, Mrpl16, Rnpep, C13h1orf115, Lage3, Enpp3, Prdx4, Lhpp, Pkdcc,
Rbbp7, Suclg1, Srd5a1, Upb1, Cd276, Gc, Akr1d1, Spp2, Hnrnpm, Cfi, Gldc, Cxcl16, Gstm1, Gsta3, Nfe2l2, Mfge8, Vtn, Dhrs1, Urah, Rbp1, Tceal8, Hrg, Gadd45gip1, Asgr1, Bnip3l, RGD1564906,
Adi1, Slc12a7, Rpsa, Crym, Aldh3a2, Echdc2, Trak2, Crb3, C4bpa, Smad5, Perp, Pkig, Ubl3, Tcea3, F10, Tmem205, Crot, Eci3, Cpb2, Nrep, Avpr1a, Smpd1, Arhgap8, Rarres2, Pmpca,
Hmga2, Apoa1, Akr7a3, Cd1d1, St3gal6, Rnls, Uqcrh, Uba2, Dcakd, Cp, Acads, Anp32a, Agrn, Havcr1, Tmem14c
